CPC019 HA1E 6H-BRD-K91145395-10.0
Homo sapiens, Enrichr library LINCS L1000 Chem Pert

Set type: genes differentially expressed after treatment with a drug or compound
Resource: https://clue.io/

Up-regulated or higher (222):
ABCA4, ABCA5, ABCA6, ABCC5, ABI2, ADAR, ADRA1A, AGO2, AHNAK, AKR1C3, ALDH3A1, ALDH3A2, ALG12, AMACR, AMPH, ANKMY1, APBA1, APOE, AQP1, AQP7, ARFRP1, ARHGAP19, ARHGAP22, ARHGAP28, ARHGEF3,
ARIH1, ARPC4, ASAP2, ASAP3, ATF1, ATF4, ATG3, ATP1A1, ATP2C1, ATP5F1D, ATP6V0C, ATXN10, ATXN2L, AURKA, AZIN1, B4GALT4, BCKDK, BCL10, BDH2, BHLHE40, BICD2, BID, BMP10, C1orf35, C2orf68,
C2orf72, C5, CA4, CACNB1, CAPN6, CBX3, CCDC106, CCDC144A, CCDC15, CCDC22, CCHCR1, CCL5, CCND1, CCR9, CD28, CDC42EP4, CDK12, CEBPD, CENPS, CEP72, CERS4, CGGBP1, CHAT, CHD3, CHMP1B,
CHP2, CHRNG, CLCN4, CLDN15, CLDN7, CLEC4A, CLEC4M, CLN8, CMAS, CNMD, CNPY2, COL4A3, CPS1-IT1, CROCCP3, CSF2RA, CTF1, CYP51A1, DAZAP2, DBP, DDX18, DEXI, DICER1, DIPK2B, DLEC1, DLX5,
DMWD, DNAI2, DOK4, DPF2, DPY19L4, DPYSL3, DSP, DUSP7, DYNLT1, DYRK1B, E2F2, EFR3B, EHD1, EHMT1, EIF1AX, EIF2B3, EIF4E, ELAVL1, ELK4, EMC7, EMX2, EN2, EOLA2, EPB41L2, EPB41L3,
EPHA2, EPOR, EPS8, ESR1, EZH2, FAM149B1, FAM153A, FBLN1, FERMT2, FEZ2, FGFR3, FKBP1A, G3BP1, GATA2, GET1, GINS4, GNAS, GOLGA2, GPAA1, GPD2, GTF2H2B, GTF3C2, GYG2, HCN2, HDAC6,
HLA-DMA, HLF, HNRNPH3, HTR3A, IL15, IL16, IL27RA, IL4R, ILK, INHBA, IPO9, ITGA2B, ITSN1, KCND3, KCNJ12, KCNJ3, KCNMA1, KIF18B, KIF2C, KIF5B, KIF5C, KNL1, LAMB1, LAMB4, LHCGR,
LINC01565, MAGED2, MLN, MORC2, MRPL20, MVB12B, NALF1, NCK1, NOS3, NOSIP, NR0B1, NR0B2, NR3C1, NUP62, OR2B2, PAX4, PEA15, PGGT1B, PHKB, PIGH, PLCE1, PLS1, PMP22, PODNL1, POLR2K,
PPAN, PRPF18, PTK2B, PYY, RAP1GAP, RBM6, RENBP, RHOV, RUSF1, RUVBL1, SEC63, SGF29, SH3BP5, SLC14A2, SNHG20, SYK, TMCO1, USP1, WASHC3, XBP1, ZNF329, ZNF451

Down-regulated or lower (47):
ACO2, AGPAT3, AGPAT4, AICDA, AKAP13, ANXA2P2, ATM, C11orf71, CA9, CCDC59, CCNC, CD24, CDC14B, CENPN, CHML, CHRD, COX7B, CRB1, CTDP1, DHX38, ELOC, FGA, FRZB, FZD9, ITGA4,
KDM3A, LOXL1, MICOS10P1, MPP3, NAV2, NPAS2, NRCAM, PPIA, PRCP, RGS2, TAF6, TP53BP1, TRAM1, TSKU, TWF2, ZNF783, ZNF787, ZNF79, ZNF862, ZNHIT2, ZNHIT3, ZNHIT6
